# CHK-2-INHIBITOR

Organism: Homo sapiens
Source: Harmonizome dataset LINCS L1000 CMAP Chemical Perturbation Consensus Signatures
Set type: small molecule perturbation
Association: gene-small molecule associations by differential expression of gene following small molecule perturbation
Measurement: gene expression by L1000 assay

Increased expression (3):
- PAK1 (p21 (RAC1) activated kinase 1)
- NUDT9 (nudix hydrolase 9)
- COPS7A (COP9 signalosome subunit 7A)

Decreased expression (3):
- E2F2 (E2F transcription factor 2)
- TIMM17B (translocase of inner mitochondrial membrane 17B)
- TXLNA (taxilin alpha)
